# CPC016 MCF7 6H-BRD-A75409952 (wortmannin)-10.0

Organism: Homo sapiens
Source: Enrichr library LINCS L1000 Chem Pert
Set type: genes differentially expressed after treatment with a drug or compound
Resource: https://clue.io/

Up-regulated or higher (96):
- ABR (ABR activator of RhoGEF and GTPase)
- ACSL5 (acyl-CoA synthetase long chain family member 5)
- ADAP1 (ArfGAP with dual PH domains 1)
- ADH5 (alcohol dehydrogenase 5 (class III), chi polypeptide)
- ADRA2A (adrenoceptor alpha 2A)
- ANO3 (anoctamin 3)
- ANXA2P1 (annexin A2 pseudogene 1)
- ANXA2P2 (annexin A2 pseudogene 2)
- APOA1 (apolipoprotein A1)
- ATXN2L (ataxin 2 like)
- BCL10 (BCL10 immune signaling adaptor)
- BIRC3 (baculoviral IAP repeat containing 3)
- BIRC5 (baculoviral IAP repeat containing 5)
- CALU (calumenin)
- CAPN10 (calpain 10)
- CAPRIN1 (cell cycle associated protein 1)
- CCKBR (cholecystokinin B receptor)
- CCNA2 (cyclin A2)
- CCND2 (cyclin D2)
- CEND1 (cell cycle exit and neuronal differentiation 1)
- CEP76 (centrosomal protein 76)
- CFAP68 (cilia and flagella associated protein 68)
- CHD5 (chromodomain helicase DNA binding protein 5)
- CLEC4A (C-type lectin domain family 4 member A)
- CNKSR1 (connector enhancer of kinase suppressor of Ras 1)
- COPS7B (COP9 signalosome subunit 7B)
- COPS8 (COP9 signalosome subunit 8)
- COQ8A (coenzyme Q8A)
- CUL4B (cullin 4B)
- CYP51A1 (cytochrome P450 family 51 subfamily A member 1)
- CYTH2 (cytohesin 2)
- DECR2 (2,4-dienoyl-CoA reductase 2)
- DNAH3 (dynein axonemal heavy chain 3)
- DTNA (dystrobrevin alpha)
- EI24 (EI24 autophagy associated transmembrane protein)
- ENTREP3 (endosomal transmembrane epsin interactor 3)
- ERG (ETS transcription factor ERG)
- ERG28 (ergosterol biosynthesis 28 homolog)
- FAM234B (family with sequence similarity 234 member B)
- FBXW10B (F-box and WD repeat domain containing 10B)
- GINS3 (GINS complex subunit 3)
- GJD2 (gap junction protein delta 2)
- GNL3L (G protein nucleolar 3 like)
- GPER1 (G protein-coupled estrogen receptor 1)
- GRIK1 (glutamate ionotropic receptor kainate type subunit 1)
- GTF2F1 (general transcription factor IIF subunit 1)
- GYS1 (glycogen synthase 1)
- H1-10 (H1.10 linker histone)
- HAVCR1 (hepatitis A virus cellular receptor 1)
- IDUA (alpha-L-iduronidase)
- IGF2R (insulin like growth factor 2 receptor)
- IGFALS (insulin like growth factor binding protein acid labile subunit)
- IGHM (immunoglobulin heavy constant mu)
- IL13RA1 (interleukin 13 receptor subunit alpha 1)
- IPPK (inositol-pentakisphosphate 2-kinase)
- ITGB1BP1 (integrin subunit beta 1 binding protein 1)
- JAG1 (jagged canonical Notch ligand 1)
- JAG2 (jagged canonical Notch ligand 2)
- JCHAIN (joining chain of multimeric IgA and IgM)
- KBTBD2 (kelch repeat and BTB domain containing 2)
- KCNK5 (potassium two pore domain channel subfamily K member 5)
- KIAA0753 (KIAA0753)
- KLHL27 (kelch like family member 27)
- KLHL35 (kelch like family member 35)
- KNG1 (kininogen 1)
- KRT84 (keratin 84)
- L1CAM (L1 cell adhesion molecule)
- LEPR (leptin receptor)
- LIMK1 (LIM domain kinase 1)
- LOC1720
- LOX (lysyl oxidase)
- LOXL2 (lysyl oxidase like 2)
- MAPRE3 (microtubule associated protein RP/EB family member 3)
- MARS1 (methionyl-tRNA synthetase 1)
- MLEC (malectin)
- MVB12B (multivesicular body subunit 12B)
- NET1 (neuroepithelial cell transforming 1)
- NTRK2 (neurotrophic receptor tyrosine kinase 2)
- NUP214 (nucleoporin 214)
- ODAD2 (outer dynein arm docking complex subunit 2)
- PAGR1 (PAXIP1 associated glutamate rich protein 1)
- PKP3 (plakophilin 3)
- PLA2G2E (phospholipase A2 group IIE)
- PRR14 (proline rich 14)
- PTPRC (protein tyrosine phosphatase receptor type C)
- PWP1 (PWP1 homolog, endonuclein)
- RELB (RELB proto-oncogene, NF-kB subunit)
- RETSAT (retinol saturase)
- RPAP1 (RNA polymerase II associated protein 1)
- SORBS3 (sorbin and SH3 domain containing 3)
- TAX1BP1 (Tax1 binding protein 1)
- TFEB (transcription factor EB)
- TJAP1 (tight junction associated protein 1)
- TM4SF1 (transmembrane 4 L six family member 1)
- TRIM13 (tripartite motif containing 13)
- XK (X-linked Kx blood group antigen, Kell and VPS13A binding protein)

Down-regulated or lower (79):
- CCN2 (cellular communication network factor 2)
- CD58 (CD58 molecule)
- PRKACA (protein kinase cAMP-activated catalytic subunit alpha)
- BSPRY (B-box and SPRY domain containing)
- ZYX (zyxin)
- IPO13 (importin 13)
- CD320 (CD320 molecule)
- SESN1 (sestrin 1)
- DPP6 (dipeptidyl peptidase like 6)
- SCP2 (sterol carrier protein 2)
- CYP1A1 (cytochrome P450 family 1 subfamily A member 1)
- HBS1L (HBS1 like translational GTPase)
- PCLAF (PCNA clamp associated factor)
- SPEN (spen family transcriptional repressor)
- ZNHIT6 (zinc finger HIT-type containing 6)
- ZNF84 (zinc finger protein 84)
- EED (embryonic ectoderm development)
- NQO2 (N-ribosyldihydronicotinamide:quinone dehydrogenase 2)
- SIKE1 (suppressor of IKBKE 1)
- NUSAP1 (nucleolar and spindle associated protein 1)
- CLASP2 (cytoplasmic linker associated protein 2)
- KLHL21 (kelch like family member 21)
- PKLR (pyruvate kinase L/R)
- KRT31 (keratin 31)
- CCDC40 (coiled-coil domain 40 molecular ruler complex subunit)
- ZRSR2 (zinc finger CCCH-type, RNA binding motif and serine/arginine rich 2)
- CAV1 (caveolin 1)
- FKBP4 (FKBP prolyl isomerase 4)
- ZNF783 (zinc finger protein 783)
- RGS5 (regulator of G protein signaling 5)
- HS3ST1 (heparan sulfate-glucosamine 3-sulfotransferase 1)
- COBLL1 (cordon-bleu WH2 repeat protein like 1)
- COPZ2 (coat protein complex I subunit zeta 2)
- LPGAT1 (lysophosphatidylglycerol acyltransferase 1)
- CALM1 (calmodulin 1)
- PLP1 (proteolipid protein 1)
- CD55 (CD55 molecule (Cromer blood group))
- DEPDC5 (DEP domain containing 5, GATOR1 subcomplex subunit)
- RPL18 (ribosomal protein L18)
- EDA2R (ectodysplasin A2 receptor)
- ZNHIT1 (zinc finger HIT-type containing 1)
- CENPC (centromere protein C)
- TSPAN4 (tetraspanin 4)
- ZSCAN16 (zinc finger and SCAN domain containing 16)
- EML3 (EMAP like 3)
- ASMT (acetylserotonin O-methyltransferase)
- ZPBP (zona pellucida binding protein)
- RFPL2 (ret finger protein like 2)
- ZNF79 (zinc finger protein 79)
- SSTR3 (somatostatin receptor 3)
- MELK (maternal embryonic leucine zipper kinase)
- FPGT (fucose-1-phosphate guanylyltransferase)
- GOLGB1 (golgin B1)
- C2 (complement C2)
- HSPA1A (heat shock protein family A (Hsp70) member 1A)
- HSP90AB1 (heat shock protein 90 alpha family class B member 1)
- CRYZL1 (crystallin zeta like 1)
- CORO1A (coronin 1A)
- ZZEF1 (zinc finger ZZ-type and EF-hand domain containing 1)
- ABCG1 (ATP binding cassette subfamily G member 1)
- ZNHIT3 (zinc finger HIT-type containing 3)
- ZP2 (zona pellucida glycoprotein 2)
- ARF1 (ARF GTPase 1)
- ALG6 (ALG6 alpha-1,3-glucosyltransferase)
- CLPTM1 (CLPTM1 regulator of GABA type A receptor forward trafficking)
- APBB2 (amyloid beta precursor protein binding family B member 2)
- AKR1C1 (aldo-keto reductase family 1 member C1)
- ALAD (aminolevulinate dehydratase)
- ZNHIT2 (zinc finger HIT-type containing 2)
- CSGALNACT2 (chondroitin sulfate N-acetylgalactosaminyltransferase 2)
- ZSCAN12 (zinc finger and SCAN domain containing 12)
- TCERG1 (transcription elongation regulator 1)
- BAHD1 (bromo adjacent homology domain containing 1)
- ZNF93 (zinc finger protein 93)
- FBXO9 (F-box protein 9)
- PLXNA1 (plexin A1)
- LAMA3 (laminin subunit alpha 3)
- ZNF787 (zinc finger protein 787)
- ZNF839 (zinc finger protein 839)
